Organism: Rattus norvegicus
Source: Enrichr library DrugMatrix
Set type: genes differentially expressed in rat or human cells and tissues after a compound
Resource: https://ntp.niehs.nih.gov/drugmatrix/

Up-regulated or higher (340):
Gchfr, Smad5, Mpdu1, Rps10, Klc4, Ivns1abp, Psmc5, Fcgr3a, Sptlc1, Rpsa, Fam120a, Imp4, Tspan3, Cnn3, Sert1, Pfdn5, As3mt, Atp6v1a, Etnk1, Rhog, Ppp2cb, Zc3h15-ps3, Itpa, Trim28, Psmc1,
Abt1, Ipo7, Gal, Il15, Prdx2, Nedd8, Hand1, Sox18, Trappc13, Ndufb11, Pex5, Fhl1, Fnbp4, Khdc4, Psmb4, Dnajc8, Tmem11, Aldh6a1, Uba2, Dync1i2, Picalm, Rexo2, Ddi2, Fam98a, Pnrc2,
Slc22a12, Snrpel1, C1qc, Polr2g, Sub1, Rps3a, Fkbp5, Rps11, Timm10, Slco1a1, Rbm3, Pcf11, Tmem176a, Luc7l2, Wls, Nfe2l2, Churc1, Tpt1, Clns1a, Gabarap, Rps17, C1qb, Cfap20, Ctla2a, Zfp746,
Timm8a1, Akr7a3, Bcas2, Timm23, Tns1, Cdk1, Cib1, Lypla2, Uqcrh, Isyna1, Hnrnpk, Ephx2, Pck1, Sod1, Farsb, Rnf181, Gemin6, Trmt2a, Kif15, Ldhal1, Pdzk1ip1, C1qa, Pts, LOC100910973, Mdh2,
UGT1A6, Snw1, Psma6, Rin2, Calb1, Tmem39b, Crym, Anxa1, Ppp1ca, Aldh3a2, C5h1orf210, Cox14, Dusp11, Txn1, Atp6v0b, Sdhd, Trappc6a, Spp2, Lamtor2, RT1-Da, Folr1, Ndufb8, Fcgrt, Rbbp7, Glul,
Ciao2b, Rheb, Dpp4, Col4a5, Eif5, Snx5, Ran, Defb1, Tyrobp, Hrk, Dao, Gstm1, Gsta3, Laptm4b, Pnp, Slc7a12, Ube2b, Grpel1, LOC103690178, Srsf5, Usp33, Hsd17b1, Enpep, Psma2, Pnpla2, Ccl6,
Vdac3, Tmed10, Ccz1, Ctss, Araf, Purb, Trak1, Clec4a3, Ppp1cc, Ndufv2, Mtarc2, Ctsh, Unc50, Rufy1, Stat3, Ibsp, Ankrd13c, Pacc1, Tnfsf12, Auh, Ndufa3, Cdc50a, Yipf5, Tceal9, Ylpm1,
Gda, Gk, Rpl32, Sorbs1, Acta2, Rhoc, Mgp, Emc3, Rbis, Lmcd1, Secisbp2l, Bach1, Sec11a, Mrpl53, Adra1b, Copz2, Dstn, Ifngr1, Stx5, Rab5if, Ttc1, Cd74, Cr1l, Dcn, Umod,
Psmd6, Acaa2, Tob2, Mat2b, Tnc, Cela1, Mterf4, Ppp1r1b, Tgoln2, Tmem252, Zfand6, Mrps7, Tsc22d4, LOC690109, Id2, Gstp1, Lyz2, Sar1b, Pcolce, Eif2s2, Mrpl43, Cops9, Clta, Mtch2, Ndfip1,
Glyatl2, Cdc42, Atp6v1f, Mif, Fbxo9, Rbmx, Rdh16, Col6a3, RGD1563521, Rps20, Dnaja2, Ltap1, Selenoh, Ctsl, Prdx1, Gsta2, Lage3, Slc30a9, Armc5, Rbbp6, Tuba1b, Park7, Npc2, Cisd1, Akap4,
Mxd4, Psmd5, Eif4a1, Ndufb5, Selenof, Tmed7, Mrps35, Bri3, Hopx, Kdelr2, Osbpl9, Iah1, Slc35e3, Rps8, Jup, C1qbp, Btf3, Chpt1, Arf4, C2, Atp5mf, Xylb, Dusp7, Tmem128, Sorbs2,
Gnpnat1, Ubl3, Nme2, Ak4, Trap1, Atp5f1a, Phb2, Pxmp4, Nifk, Stn1, Herpud1, Pgam1, Ldha, Uqcrc2, Cltc, Sult1c2a, Egf, Gclm, Vegfa, Hdac6, Esd, Mier1, Med1, Macroh2a1, Nat8f3,
Hif1a, Pklr, Itm2c, Perp, Cldnd1, Arl8b, Prodh1, Lgals3bp, Fmo5, Cp, HIAT1, Eps8, Aadat, Mtmr11, Son, Stt3b, Calml4, Psmb10, Immt, Gbe1, Cfl1, Sult1a1, Atp1b1, Tmed9, Pabir1,
S100a9, Rack1, Mrpl28, Tsc22d3, Snrpb, Rpl23, Psme1, Rnf128, Urod, Smtnl2, Itprid2, Acadvl, Csrp1, Rpl35a

Down-regulated or lower (260):
Slc19a1, Atp5mc3, Pgk1, Prxl2b, Rpl39, Anpep, Hrg, Sparc, Ranbp1, Ndufaf8, Lrpap1, C19h19orf53, Gatm, Gstt3, Rps15, Septin2, Mbd3, Dnmbp, RGD1561181, Prph, Coa5, Ccdc47, Paxx, Camk2n1, Phpt1,
Maged2, Snx6, Acy1, Eef2, Khk, Nlgn2, H1f0, Echs1, Ndufa5, Cwc27, Tsen15, Samm50, Mpp1, Pkig, Kank1, Trim35, Fth1, Jun, Guk1, Ptprj, Ctbp1, Plpp3, Slc22a2, Tagln2, Acsl4,
Acsl3, Slc4a4, Msl3, Slco1a8, Abcb10, Znrf1, Slc6a8, Pgls, Gpx3, Nap1l4, Oxa1l, Odc1, Trim32, Kifc1, Nit1, Epcam, Cotl1, Sdhb, Msrb1, Tcp1, Rps19, Mgst1, Haao, Tacr1, PTHR1,
Phldb1, Tmlhe, Apoo, Aif1, Acads, Capn15, Napg, Mlycd, Pitpnb, Cx3cl1, Cbx6, Dnpep, Atp6v0e2, Ndrg1, Bkgd, Pacsin2, Bgn, Tor1aip1, Ywhah, Ctdsp1, Top1, Rpl10, Fbxw5, Gsr, Pgrmc1,
Mrfap1, Msrb2, Thnsl2, Tent4b, Inhbe, Ggh, Cycs, Cisd3, Hsd11b2, Pccb, Hmga2, Rpl10a, Htra1, Gfm1, Fahd2a, Pah, Msmo1, Acaa1b, Slc3a1, Rnpep, Kcna2, Aspa, Bckdhb, Mmp2, Hnmt,
Dgkg, Grhpr, Myh9, Hexa, Uap1l1, Serp1, Rpl6, Cbs, Selenbp1, Tst, Acsm2, Cops6, Copz1, Pecr, Wbp2, Rpl12, Smpd1, Selenop, Cox7b, Tbpl1, Manba, Dst, Sptbn1, Ppargc1a, Gatad1,
Rida, Cdipt, Sap18, Emc10, P4hb, Palm2akap2, Cpt1a, Cpq, Acox1, Lamp1, Pyroxd2, Igfbp5, Tubb4b, Minpp1, Slc25a3, Cxcl16, Eps8l2, Dcxr, Acadm, Tsc22d1, Tmem14c, Rnf10, Lsm14a, Pmp22, Ccdc12,
Podxl, Ugdh, Mrpl16, Abhd14b, Ldhb, Ezh1, Slc17a5, Abca2, Uso1, Naxd, Rps6, Ahcy, Adora3, Glod5, Eci3, Hspe1, Crtap, Mpc1, Espn, Slc27a2, Notch1, Cyp2e1, Btg2, Nrep, Bckdk,
Nherf1, Popdc2, Tln1, Cavin2, Hadhb, Lrp2, Snx3, Fxyd2, Bloc1s2, Anapc2, Card19, Bsg, Galnt11, Prodh2, Slc16a1, Tmem50a, Cabin1, Pnrc1, Hspa5, Psmb3, Osgin1, Fn3k, Baat, Atp5po, Cyb5a,
Atp6v1c1, Glb1, Fbp1, Shmt2, Cdk20, Mesd, LOC100125365, Fahd1, Ccl2, Slc29a3, Sostdc1, Tpcn1, Arpin, Slc22a18, Banf1, Ren, Atp5mc2, Csde1, Gclc, C13h1orf115, Mgat3, Cuta, Akr1a1, Mllt6, Brd2,
Abhd17c, C18h18orf32, Calm3, Vdac2, Crat, Macrod1, G6pc1, Canx, Zfp36l1, Hadh

Gene list: Rofecoxib-775 mg/kg in Corn Oil-Rat-Kidney-3d
